# Dimethylfumarate Dmf-Induced Cd8 Memory GSE116865 1

Organism: Homo sapiens
Source: Enrichr library RNAseq Automatic GEO Signatures Human
Set type: genes differentially expressed between conditions of a GEO RNA-seq study

Up-regulated or higher (250):
ARL6IP1, SUB1, CIITA, INSIG1, CYRIA, ETNK1, RNF139, GZMA, PALM2AKAP2, COX6C, CLTC, STARD7, NIP7, DBI, KIAA1671, SLC30A1, CALM2, CD300A, TJP2, RAC1, RAP2A, SRPK2, OVCA2, GRAMD1B, DOK2,
CYRIB, GNLY, COPG2, CMC1, USP28, TESC, NUCKS1, IQGAP1, NDUFB9, RPL35P5, SCP2, CAP1, C12orf75, RAB43P1, GLMP, SETBP1, WDR1, DHCR24, VASP, CX3CR1, KIR2DS2, TRAV13-2, ARPC2, NOTCH1, HLA-DPA1,
RFTN1, GLB1L2, MTPN, IRF1, LRRCC1, ITGB1, SELENOT, LITAF, GARS1, SRP14, ATP6V1D, NDUFC2, SELL, TRAV4, PLCG2, PSMB9, HSPA1B, HLA-DRA, SH3BGRL3, RAP1GAP2, IFNLR1, ACTR2, TBCEL, SERPINB1, SAMD3,
WEE1, DPYSL2, RAB1B, NDUFA2, COX6B1, USB1, ITGA4, CCZ1B, CTC-575D19.1, DCAF7, ST8SIA4, ELAVL1, PRKACB, ADGRG1, BMF, SLAMF8, AIDA, ACSL4, PLEKHO2, ABCD2, RP11-1319K7.1, ADIPOR2, SNX18, ATP6V0D1, ABHD2,
BLOC1S1, TMSB10, TXNL4A, LGALS1, MOB1A, PGAM1, CTSD, EFNA5, FXYD2, CLEC2B, NAT1, ZNF683, UQCRFS1, COX6A1, CTD-3105H18.4, NPIPA3, GALNT6, CHI3L2, CENPK, ATP6V1F, SKA2, DR1, TRBV7-9, FCGR3A, CASP7,
SLC30A9, LDAH, RPSAP53, RAB37, JPT1, SYT11, LDLR, NDUFV2P1, BCL7A, MYL12B, ARPC5, RABGAP1L, PDPR, RP11-1035H13.3, SUMO2, RASSF4, CD3G, ANXA6, MRPL51, ATP2B4, MFSD6, FGFBP2, UCP2, METTL13, RPL17-C18orf32,
ACSL5, PDGFRB, UBB, HLA-DRB1, RAB11A, CD99, AC016708.2, RP11-350E12.5, ARPC4, ABI3, ODC1, EIF4G3, PTPN18, PYHIN1, UQCR10, SESN2, PCMT1, GDE1, PICALM, CXCR3, CLIC1, TRBC2, FBXO6, MRPS6, NHERF1,
MEMO1P1, TIGIT, MYD88, GOLIM4, UCHL5, EBP, RAP1B, PLEK, OASL, YWHAQ, NDUFA1, PRKCB, SH2D1A, FGR, KIR3DS1, IRF4, ARHGEF28, NFATC3, PTPRJ, CD3D, SUPT4H1, VOPP1, APOBEC3C, CLSTN3, MARK4,
PRR5L, CORO1C, DYNLL1, RP11-75L1.2, HLA-DQB1, SPN, KRAS, SRSF3, RAMAC, TRMT112, HIVEP3, MTMR12, AP3B1, NAA50, ELOB, RNASEH2B, RP11-195E2.2, MEGF9, TRAV17, CD74, IGHV1-3, CEP78, HLA-DPB1, PLAAT4, TYMP,
NRXN2, RPTOR, EIF2S2P4, NKG7, SLC36A1, RGS10, GZMH, GZMB, RAB8A, IER2, DSTN, IL21R, MSN, FDFT1, TADA3, GSTP1, VCAM1, CCL5, EIF4E3, IMPDH1P10, JAKMIP1, GHITM, WARS1, PLOD1, RPE

Down-regulated or lower (250):
RIMKLB, CCR6, TSPAN18, ING5, USP45, IRGM, ITPR3, ZMAT1, TLE1, RP11-45M22.4, NBPF8, CYTH3, CRIP2, AC084219.2, HERC2P2, DPH1, ODF2L, B3GNT8, RP11-644F5.10, CYFIP1, DDX11L10, DUSP16, PLXNA1, NCR3LG1, IKZF2,
TRBV6-4, SLC37A1, TP53I13, GOLGA6L10, TAFAZZIN, MRNIP, PDE8A, FLYWCH1, SPIDR, KAT2A, TLE2, WASH5P, SMIM11, RP11-108K14.8, ELOVL4, SESN1, NKTR, SCART1, MDGA1, LTB4R2, ATF7IP2, GPRASP1, PPP1R3F, RAB36, MT-ND1,
WDR86, IL12RB2, RP11-540D14.8, RP11-458D21.5, REX1BD, MAPK8IP3, ABCB1, MT-ND4L, DLEC1, FAM153B, FHL3, MYO1D, EZH1, TNK2, ADAMTS8, ZBTB16, GAS2, CTD-3092A11.1, EPHX1, FO538757.1, ZNF154, MT-ND5, NEO1, CENATAC, CROCC,
CDH2, BLK, SLC4A10, CTD-2319I12.10, CAPS, ABTB3, AP000347.4, WNT10B, ZNF469, SDK1, NBPF9, AC093616.4, NRIP1, FHIP1A, PPP1R3E, ENTPD6, NXF1, LST1, NPIPB5, COL6A1, CTIF, LTB4R, TBC1D3C, ECHDC2, CORO7-PAM16,
MIGA2, PLD1, FHOD3, LTBP3, KIF26A, RARG, VIPR1, CFH, FMN1, KIF5C, FNBP4, IL17RE, MICAL3, GOLGA8B, PPAN-P2RY11, GIPC2, FGFR1, DPEP2, LTK, FBF1, RCAN3, ATG16L2, SLC7A6, SIN3B, RP11-106M3.2,
YAP1, JMJD7-PLA2G4B, HOOK1, KIF26B, RBM6, SYNGAP1, PLXNA3, SETD7, TMEM63A, PLCH2, TJP3, PHACTR2, SNX9, SPINT2, ZNF514, DOCK7, SAMD12, FHIP2B, SLC26A11, B3GALT2, BAIAP3, TSPYL2, TRBV6-3, LSR, SLC4A5,
ELAPOR1, SIPA1L2, SPTSSB, PCED1A, TPPP, AC096949.1, ZCCHC14, ABCA7, RHPN1, TRIQK, PBX4, SPON1, COLQ, NBPF15, CEBPD, ACP6, C4A, ITPKA, KLRB1, SHC2, CLUHP3, ROR2, CDH23, IL23R, LZTR1,
ZDHHC11B, ZSCAN18, TNFRSF18, PRSS35, IFNGR1, PFN1P6, AL034550.1, RNASET2, HPGD, NR1D1, HEMK1, STAG3L5P, DASS-161H22.6, ZNF248, L3HYPDH, DOCK3, P4HTM, HEXD, SPEG, ANK1, PLEKHA7, TSPAN15, TRAV1-2, CAPRIN2, ME1,
PKDCC, PTPRM, TTC9, WHRN, C1QL3, THEM4, CH17-5A7.1, ZNF862, ZNF587, ZNF793, TAMALIN, ASB13, MCC, COQ10A, GOLGA6L5P, BTBD8, POMT1, RP11-51F16.8, ENO2, SCRN1, WDR27, ITGA6, TKTL1, DNAH1, CTD-3138B18.4,
RORC, FLT4, RP11-124L9.6, PTOV1, IL18RAP, ARK2C, ZNF516, NPIPA1, FAM153A, RP11-466H18.1, DDX51, PILRB, TPM2, KIT, TPCN1, TMIGD2, TAGLN, KIAA1217, AQP3, RP4-669P10.19, TLR9, HAGHL, PLCL1, PATJ, SAP25

Study: GSE116865
